Organism: Homo sapiens
Source: Harmonizome dataset Carcinogenome Chemical Perturbation Carcinogenicity Signatures
Set type: small molecule perturbation
Association: gene-small molecule perturbation associations by differential expression of gene following small molecule perturbation
Measurement: gene expression by L1000 assay

Increased expression (758):
AGR2, POLD4, LRP10, CHIC2, SQOR, RGS2, MLLT11, TICAM1, GLRX, TNIP1, SYNGAP1, VAT1, ST6GALNAC2, CCDC92, MAPK3, MVP, STXBP1, DYNLT3, DNAJB2, TP53BP2, CDPF1, PRSS8, INPP4B, KRT16, ERBB3,
NUCB2, SLC6A14, STAP2, WIF1, CRCT1, USP6NL, ARMCX3, CLDN4, SH3BGRL3, SOX4, PPARD, MINDY1, PTPN1, GFPT1, ITPKC, IGF2BP2, IL1B, CDA, NCK2, IL36G, VPS37B, IL22RA1, FOXO4, EPN2, NPC1,
PI3, FUT3, PPP2R5B, MMP1, ARHGEF5, VILL, WIPI1, TMBIM1, HSPB1, SERPINB7, IL36RN, P4HA2, LYPD3, CLIC4, EGR1, IL4R, CALCOCO1, LAD1, S100P, TJP1, SERPINB8, ITGAV, S100A14, PYCARD, SULT2B1,
MAP1LC3B, KCNK1, PRSS3, CAP1, CHAC1, LAMB3, BNIP3L, PJA1, TMEM40, NIT1, CD55, SLC35A3, AARS1, CAPN1, POF1B, RELB, NDEL1, SPRR2B, ZFP36, SPAG4, PCK2, STX4, TMEM59, CLDN7, HEBP2,
CSRNP2, RAB9A, GDPD3, SPRR1B, TSG101, GIPC1, HDLBP, SLC2A10, SH3GLB1, ZC3H12A, GATA2, SKIC2, BMAL2, IER3, KRT6B, ZNF365, PKP1, SYNGR3, ATF3, DHRS9, KIF13B, MPST, HERPUD1, CDH15, OSBPL2,
FAM114A1, CLTB, WDTC1, SERPINB1, IST1, PRSS22, IL1A, BSDC1, IER2, CDK7, NFKBIA, ZNF750, PTK6, PINK1, KRT6A, DAPP1, KCTD5, MAP4K4, BHLHE40, FRYL, IL32, MUC13, STXBP2, STBD1, PLAU,
TOP6BL, AKTIP, HMOX1, TIMP2, AVPI1, MYO1E, HMGA2, ECM1, RRAS, ABCA12, LRRC8E, CDSN, GNG5, ASL, ABHD4, RAPGEF6, GTPBP2, PLCD1, PGPEP1, KIF3C, VPS9D1, ATP9A, GCNT3, STX5, MISP,
WBP1L, OPTN, ELL2, ERO1A, STX12, RAP1GAP, TFG, SOX10, LMBRD1, ITPRID2, PDZK1IP1, COL17A1, BCL10, DLGAP4, ARMCX6, HMGCL, LAMC2, IGFBP3, LCN2, RHOC, SLC9A1, DUSP5, CLTC, FNDC4, ETHE1,
EDEM1, RNF103, GPRC5A, PCDH1, TRADD, MUC1, INAVA, TMEM45A, H1-0, ZC4H2, KRCC1, TGM1, CANT1, CCL20, TM4SF20, SEC24A, FAM222B, RASAL2, LSR, SSH3, HBA1, MACF1, GDI1, OXSR1, HECTD3,
EEIG1, COG4, DUSP4, G0S2, DUSP14, CEACAM6, MST1R, PGAP6, ORMDL2, WDR44, MAPK13, NDRG1, CFLAR, MYO6, TMEM184B, UBA6, GOLT1B, DSG3, PYGB, CLIC3, IRF6, DDA1, GALNT6, SPRR1A, MBOAT2,
NCK1, CCNG2, TTC9, RABGEF1, SAMD9, RAB11FIP5, TIMM17B, SEC24C, SNX6, RND1, RAB5B, TSPAN13, CAMTA2, TINF2, SCD5, FGD6, MSRA, MYO1D, TMEM265, MGST3, IVL, CD47, MAFF, KLK10, SPINT1,
PTGS2, STAU1, JUP, TNNT2, HAGH, F11R, GABARAP, MARK4, EPHA1, SULT1A2, IRF7, CAMK2N1, CEACAM5, TM4SF1, MYH9, B4GALT4, CPTP, MTMR11, MICU1, TRIB1, CALML5, MFSD6, INSIG2, ITGA2, PPP1R13L,
SLC2A1, SPTLC2, CES3, PRRG1, MAP4, GPR153, TFF1, PERP, ARL8B, NECAP2, PNRC1, PTPN12, TMEM134, MARCHF2, RABAC1, CLIP1, JUN, PPDPF, FLNB, SERPINB3, MINAR1, ITM2C, GMPPA, NLRX1, PIP5K1B,
CRELD1, ALDH2, AMOTL2, HBEGF, CDK2AP2, STYXL1, LLGL2, GSDMB, DOCK6, PTTG1IP, CCPG1, ZBTB22, KRT17, ULBP2, PROS1, AP1G1, TFE3, RHBDF1, F2RL1, TPM4, RTN4, EPHA2, SOCS6, INF2, FAXDC2,
RALA, RGS20, CARS1, GARS1, KLK6, ARL14, RUSF1, MICALL1, RAB11FIP1, SARS1, GK, GRN, UPP1, FEM1C, TNFAIP1, CSNK1E, FURIN, GPBP1L1, FKBP1B, OCLN, TAOK3, RAB25, SEL1L3, HSPA13, ARHGEF2,
DYNC1I2, RNF170, DSC3, DHRS7, GRAMD2B, ANK3, NECTIN2, CALU, FOSL1, MAGED2, GJB3, CNKSR1, PLS1, BNIP3, CHPF2, ATP12A, ALDH3B2, SERPINE1, MAN2A1, CDCP1, INPP1, VPS4A, YIPF4, COG5, GOLGA3,
AFF4, EDN1, HIP1R, METTL9, ATP10B, RAB6A, TPM1, EPS8L1, KIF3B, MAPK7, PLAUR, ASNS, SPTAN1, KCTD9, SERPINB4, RHOG, MINK1, UBTD1, GBA1, RBKS, HDAC7, KBTBD2, DHRS1, IFNAR2, TUFT1,
TSPAN1, PRDM1, STC1, MFGE8, MAP7D1, ACTN4, SEC22A, GLTP, ACTR1A, PRSS2, RING1, ADAMTS1, ALOX5AP, SLC16A4, ITGB4, GPSM3, CTSV, TCN1, GABARAPL1, COBL, PJA2, DSG1, SH3GL1, IL10RB, PDCD6IP,
LGALSL, RNF39, CLDND1, PHLDA3, LOC124906748, PSEN1, CXCL8, LY6G6C, SEMA3B, ANXA3, PSD3, NCF2, ERCC1, TLE1, ABCG1, RNF144A, CCDC90B, NRBF2, KIAA0513, DVL1, LIF, BIRC3, ELF3, LGALS1, GABRB1,
DHRS2, SLC12A6, KLHL27, RPS6KA1, KDM6B, MMAB, GOLGB1, PSMD2, ZNF747, PPP1R11, IFI27, MBD5, ATP5PD, INHBA, SAP30BP, ALOXE3, TWF2, BDH1, SIRT2, DCTN2, DUSP8, GORASP2, EGLN3, BAZ2B, TSPAN15,
IL1RN, LOC127933115, NFU1, FUT2, CDR2L, S100A7, WSB1, LARP6, SLC75A1, MINDY3, ALOX12B, VSIG2, NPEPPS, KRT24, TAGLN3, VMP1, EFNA1, TOM1, HCAR3, KIFC3, FAM8A1, SERINC1, OSTF1, ACAA1, PRKCH,
ATG13, ZNF358, RHCG, RPS6KB2, TMPRSS11E, CACFD1, ITPR3, LRRTM2, TCIM, COX7A1, ATG2A, HYAL4, DIXDC1, MANSC1, MSX2, CAB39, CTSL, CBR3, RB1CC1, CTSB, KCTD17, SERPINB6, APOL2, SSR4, SYNE2,
S100A12, ISG20, RNF24, ULK1, HIGD1A, DYNLRB1, ZNF185, KLK1, ANO10, PSORS1C2, RND3, MAGED1, GRM3, UBE2L6, NCAM2, FAM131A, EIF4EBP1, TJP3, TRIM15, BMPR2, GABARAPL2, PCBP4, METRN, TNFSF10, N4BP1,
STN1, SPSB3, PLEKHB1, SERINC3, BEST1, BTG1, YIPF1, TFAP2A, TRIM31, DRAP1, SFXN3, PPIC, NFE2L1, CDKN1C, CCN2, ARID3A, COX7A2, TRPC4AP, PNKP, FXYD5, DHX32, FRMD4B, HECA, TRIP10, ISG15,
MTCH1, DOK4, LOC102724428, ITGA5, RAB4B, ABCB9, GUK1, UGT2B28, CTAGE8, SERPINB2, AHNAK, ITGB6, GDPD2, VAMP2, OVOL1, SEC13, IGFBP1, IDS, ASAP2, CTTN, SOX15, TUBB2A, TMEM214, GNAI2, DBNDD1,
N4BP3, QSOX1, EPS8L2, EMP1, CYB5R2, CDK5R1, YPEL5, PHF21A, VPS35, DUSP10, LHFPL2, PGCKA1, SLC37A1, KRT34, LMTK1, PIGU, MICAL1, TRIB3, CXCL5, MED8, BMP2, TCIRG1, ETFDH, FYN, ACTR3,
CD44, KRT1, BCL2L13, GAN, MACO1, SLC7A11, RHOF, DDIT4, LCMT1, TMCC1, PRKCZ, UAP1, MGLL, ZCCHC24, STARD5, YTHDF1, PLK3, CBX4, FSCN1, RIOK3, JOSD1, ATXN3, KLK5, VGLL4, DECR1,
ST8SIA1, MMP24-AS1-EDEM2, CHMP4B, PIP5K1C, POU6F1, RAP1B, SLC67A1, NEK7, TSPAN7, WNT5B, CALCOCO2, RMC1, SPSB1, ANXA11, BTNL3, TMEM140, ARPC2, LMO7, PALLD, COPB1, H1-10, MUL1, TIAM1, BTBD8, UBR4,
IPPK, YIPF2, ARCN1, TRIP12, ACVR1, DNM2, EXOC1, LOC112694756, PLEKHG6, VAMP8, SELENOW, TLE5, SH3GLB2, CARHSP1, CLCF1, CDK17, ARHGAP5, PLD2, SDC4, VPS37C, TGFA, NXPE4, IRF9, RNF11, MMP10,
NOP10, WBP2, BMP6, ZNF688, TALDO1, MINDY2, MGAT4B, ATP8B1, MYOT, HGSNAT, CNGA1, ARFGAP1, ITFG1, PGLS, GLRB, RAC2, RMND5B, ANXA9, KLF6, ACOX1, LTBP1, MIA, PXDC1, XPNPEP1, DIP2A,
PTPN6, DMXL1, KIF21B, GRWD1, TCHH, OSBPL9, OS9, SEPTIN2

Decreased expression (937):
PSMG1, CDC45, KIF20A, MCM3, PSRC1, PCNA, STMN1, PARP1, CD320, CCNB2, ATF5, CDK4, RFC2, HMGCS1, MSMO1, SLC5A6, UBE2C, TIMM9, TSPAN4, POLE2, CDC6, PLK1, BIRC5, CISD1, KIF23,
NOP16, NCAPH, MRPS2, FEN1, FBXO5, RPIA, RRS1, CCNA2, MYBL2, NUP133, NCAPD2, MCM10, ERCC6L, CCDC86, SH3D19, TSC22D3, ENTR1, PRPF4, POLD1, SCARB1, NUP85, DNTTIP2, INSIG1, MRTO4, ZNF45,
RUVBL1, MYC, SPDL1, DCK, COA7, SUV39H1, WDR3, NDC80, CYCS, PDSS1, HADH, NOLC1, SPC25, TIPIN, SESN1, EXO1, FJX1, URB2, TRAP1, C1QBP, TMPO, MRPL12, EBNA1BP2, KIF14, ASCC3,
CEP192, JADE2, DLGAP5, FDFT1, CLN6, G3BP1, CDCA8, PARPBP, OIP5, NCAPD3, GNPDA1, PARP2, DNMT1, SHCBP1, SUPT16H, CDC20, MYO19, CENPA, RFC3, DSCC1, GINS2, AIFM1, CDC7, DBF4, GMNN,
TRIP13, SNRNP40, POLR1D, UTP20, TOP2A, PBK, KAT2A, SNRPF, LMNB1, MPHOSPH9, MPHOSPH10, GTF3C4, CDK1, ISOC2, BRIX1, FKBP5, SARS2, BZW2, PRR7, UBR7, CCNF, COL4A1, PSMB8, HOXA10, TP53,
CD58, COX16, MRPL19, RPP40, KIF18A, FANCC, PCCB, ZSCAN5A, NAT10, ITGAE, DEPDC1, WARS2, POLR3K, KIF15, FBL, KIF4A, RAD54L, RIOX1, VRK1, STARD7, MAD2L1, TIMM8A, LRIG1, PRPF31, E2F8,
NASP, THUMPD2, DDX10, DYRK3, TACC3, KIF11, TP53RK, EZH2, EXOSC5, WDR77, NUP160, COQ3, AARSD1, RPP25, AURKB, ANAPC1, CENPN, DKC1, PUS7, CDC25C, CIRBP, UXT, SDHAF3, CDCA3, GPHN,
IPO4, TUBGCP5, LSM5, ACOT2, TIMELESS, TTK, BORA, LBR, PUS1, PAK1IP1, HSD17B10, SLC37A4, NPL, TKT, FANCI, DUT, ENOPH1, SCML1, WDR46, MCMBP, LSM6, SF3A3, NARS2, TRIM28, FAM216A,
CDC25A, NUP155, WDR73, MCM7, TAF5, MEPCE, MCM6, ASF1B, HOXA5, B4GAT1, POLG2, NEK2, HSPD1, PAXIP1, TFAM, ACOD1, ALDH7A1, DPH2, TYW1, NUP93, SNRPE, NCAPG2, NSDHL, SNUPN, CDCA4,
HDHD5, UNC119B, TXNDC9, RFC4, ANP32A, DFFB, POLR1G, SLC7A6, AHSA1, ITGB3BP, TRA2B, TMX2, CEP55, BLMH, POLA2, ZNF180, SRRT, PRMT1, KIF18B, TCERG1, ZNF227, BLCAP, WDR12, ALDOC, UNG,
DDB2, SRSF2, CHKA, TWNK, MELK, CHEK1, HJURP, PRR3, HMGB1, HMGB2, PCOLCE2, CHST10, ADRB2, SPAG5, NEIL3, CCNH, RFWD3, QTRT1, NETO2, POLR1E, EIF2S1, MYG1, KIFC1, RPUSD2, AIMP2,
SRSF3, TROAP, ZNF692, HAUS7, DARS2, SKA1, DNM1, MAP7D3, PRMT3, RNASE7, CCNB1, DDX46, ANKRD49, TUBGCP3, PMS1, HSD17B11, REV3L, CPZ, GCLC, TMEM97, PALS2, SERPINH1, GALNT11, ERH, USP1,
SUMF2, HMGN2, ADSL, MCM4, DHX29, EXOSC2, SMC4, DHX57, AUNIP, RACGAP1, ZBTB24, APIP, UTP14A, DDX49, CDC40, MTERF3, CKAP2, CDKN3, RNASEH2B, COPS5, PCLAF, NUDT15, CHAF1B, CCDC15, HSPA8,
FIRRM, PSMC1, INCENP, IDI1, REV1, GINS3, TYW2, NOP14, FASTKD3, GTF2A2, GTSE1, TFRC, KRI1, QTRT2, COL4A2, NAA15, ICE2, GEMIN2, EXOSC9, ISOC1, SLC22A4, MRM2, MKI67, TFB2M, BUB1B,
PSMA4, PRPS1L1, MAK16, NAA16, SDHD, HELLS, DHODH, DNA2, GNL3, DNAJC2, CENPM, USP39, NLRP4, CCT5, MOCS2, USPL1, TMEM177, RITA1, CENPX, ISG20L2, POLR2L, OPA3, SLBP, DPYD, ARHGAP11A,
TUBGCP4, TTC31, GLB1L2, SLIRP, DNAAF2, APEX1, NUBP2, RAD51, ZWINT, TCOF1, LDHD, HOXA10-HOXA9, YEATS4, NIP7, NR1H2, DTL, SHQ1, TRAM2, NOL8, SURF2, FAM234B, RRP9, CHERP, TMEM70, GCFC2,
GTF2H4, MOK, HMMR, AURKA, CEP83, HMGB3, DHX9, FCF1, SRSF7, ZNF8, SYPL1, MSTO1, PRPF19, ECH1, THOC6, TEX10, KIAA0586, SCML2, MOCS3, NUP62, SLC1A3, SMARCD3, IGF1, DDX19A, ABCE1,
SNRPD2, NUSAP1, CENPS-CORT, ABT1, ORC6, NUFIP1, RRP1B, UBE2S, AK8, TSEN34, RAD51AP1, QRSL1, GEMIN6, POLE3, MIS18BP1, MTHFD1, ATAD2, PFAS, RIBC2, CYP51A1, LRPPRC, GLRX5, PAFAH1B3, POLA1, SOAT2,
PTCD3, YKT6, WDR70, GEMIN4, TEDC2, PUM3, RAN, USP19, TXLNG, NFYB, NPM3, BCS1L, MRPS27, RSL1D1, TRMU, CIAPIN1, TUBA3E, SLC19A1, APBB1IP, MTA2, ZNF551, TIMM10, CLASRP, AGK, PCYT2,
MSH6, TDP1, TOE1, MRPL16, PA2G4, HAT1, HIF1A, METTL17, SMARCC1, RBM23, PIMREG, UBXN8, LETM1, MRPS34, PSMB10, MSH2, ASPM, SAE1, NDUFAF4, FARSA, RBBP8, MIS18A, PLK4, RIMBP2, UBE2G2,
COLGALT1, WASF1, THG1L, EID1, NLE1, CBX6, POLD2, PMPCA, EXOSC8, REXO4, PMCH, PDHB, FOXM1, LIAS, SAC3D1, FANCA, POLR2D, WDR74, ADI1, ABCC4, ZNF318, XRCC6, SCG2, OTUD3, ELAC2,
CCDC47, WASF3, TTF1, PYDC1, ZNF263, TTC27, NDUFS3, DHCR7, RUVBL2, POLD3, GGCT, NUP42, SLC25A13, SRSF10, SYNJ2BP, SLC25A32, ZFAND1, C2CD5, SIGLEC1, TCTN3, NOP56, DEK, RRM2, RESF1, LANCL2,
NUDT1, TOMM22, TMX1, MTO1, VCPKMT, ACTL6A, RRM1, NOP2, ALPL, CHORDC1, ZNHIT3, SNRPD3, LAMB1, IPO9, SIVA1, PTCD1, LOC102724594, RABL6, WDHD1, CDKN2C, MTPAP, TIMM13, CDT1, POLR1A, GINS1,
ARMCX5, XPO4, CEP72, ZNF473, TBC1D10C, PATZ1, SETMAR, IMPDH2, PPIH, INTS7, ZNF324B, CHAF1A, PAICS, RBM25, PFKM, UBE2M, HIGD1B, ENY2, HNRNPA1, MRPS18B, CENPI, POGLUT2, CDC23, ZDHHC6, RBL1,
POP7, DDX39A, TMEM109, ICE1, PRKRIP1, CASP2, CCT3, CNNM3, CCP110, PYCR3, METTL1, RFC5, ZNF200, CLUH, JAG2, PNPLA3, CT55, FUS, TEX30, TMA16, SLC25A10, HNRNPM, ECHDC3, EIF2S3, MED27,
RDH11, ESF1, INTS14, E2F1, SAFB2, OXA1L, TK1, GAR1, CHCHD7, ZNF587B, PPRC1, DLAT, XPA, SMN2, RMI1, GALR3, LIPT1, ZNF34, CSPP1, BRCA1, RAB11FIP2, UTP11, STIL, PSMA2, UTP18,
IMMT, KLK2, NOC3L, FASN, RFXAP, ALDH9A1, FXN, CBX3, ADGRE2, ZNF211, SMARCD2, SNRPA, PPM1G, TMEM209, TXNL4B, MYZAP, SAP30, RRP15, GCSH, WT1, AP3M2, AFG3L2, TARBP1, STOML2, DHX35,
CPAP, UPF3A, EEF1E1, HMG20A, DDX28, SUGP2, TXLNA, MEMO1, UQCR10, IPO5, NOL11, RAB20, SNAPC4, ARB2A, PIBF1, DCTPP1, NSUN3, LIN9, BCLAF1, ADGRL1, CD81, HACD3, DNAJC5, ZZZ3, UPF3B,
TPX2, UIMC1, EIF2B1, MRPS31, ILF2, LAS1L, ODF2, TARBP2, SMC3, CENPQ, PCGF1, SNRPA1, GALNT14, PNN, HNRNPR, SNX2, KBTBD4, CHRNA5, ARL4A, PSMC2, TTI1, PSMA3, METTL3, FOXRED2, HMGCR,
ARID4B, SPPL2A, DNAJA1, PTDSS1, RIOK2, HSPA14, EIF4A3, ALG5, AAMP, ZNHIT2, HNRNPD, HEXIM1, CWF19L1, MTNAP1, SF3B3, UBXN2B, MICA, PTK7, FAM13B, GNL2, COG2, NCKIPSD, DCAF16, SETD4, MTARC1,
EIF3M, PSIP1, MIURF, CDC42EP3, TMEM243, ZBTB35, PTS, TRMT5, TRIP6, SUZ12, CEP76, SLC27A5, TGFBRAP1, DNPH1, ZNF273, SLFN12, ZW10, MCAT, SIGMAR1, TIMM10B, METTL16, THAP10, MRFAP1L1, PRCP, FAM111A,
FAF1, NPC2, LHFPL6, OVGP1, ARIH2, SMG9, THOP1, THADA, NSMAF, ELP4, AP5M1, TMEM14A, HOXD9, DDAH1, ICOS, TRIAP1, NPM1, SETD6, SLC16A7, ZNF239, INTS8, IDH3B, HEXA, PEX6, SUV39H2,
BRCC3, EIF3J, RXYLT1, WDR43, FASTKD4, SCD, ORC3, KANSL2, NDC1, LARS2, SDHB, UAP1L1, PRIM2, ACLY, AHCTF1, LOC100533997, MICB, TIMCC, GRAMD1B, ERCC3, CENPF, CASP8AP2, PCF11, PTGES3, RNPS1,
GFI1, RCC1, EIF3B, MAT2A, KAT5, ALG3, RBMX, PAXBP1, DTYMK, SEM1, INSL3, CSE1L, CCT7, IMP4, MAGOHB, GNS, SCGB1D1, MYNN, WDR76, POLR2M, TMEM185B, PIERCE1, YARS2, HEATR3, RBM28,
CARTPT, PRKX, SOAT1, EIF4A1, TARP, TMEM39B, FZD2, CTNNAL1, ACSL1, DNTT, P2RY13, CEP15, SHMT1, PAGE4, GART, EMC8, CSTF1, PIK3R1, LIFR, DSN1, UCHL5, IFRD2, AIMP1, OAZ2, OSGEPL1,
ORC5, PRDX3, CBFA2T3, TIMM8B, MRPL17, NDUFA5, TSFM, DENND4B, MCM9, PTCD2, KANSL1, MRPS7, RBM14-RBM4, ZNF134, ZSCAN12, TRIM27, LSM12, NELFCD, EIF4G1, MORF4L1, BANF1, HAUS3, RBM22, NKRF, NCAPG,
PGRMC1, SNRNP25, FAM50B, POLR1B, TYMS, QSER1, TFCP2, RANBP1, WDR91, AHCY, CSTF3, ZNF107, SET, VTA1, CDC25B, OXCT1, CCDC169-SOHLH2, CCT4, LILRB2, ZSCAN32, GRPEL1, CTPS1, ANP32E, PIH1D1, MRPL3,
IL7, TSPAN3, CD300C, TMEM161A, SYNCRIP, PDF, APPL1, POLR3C, UTP25, ZBED5, COPS3, ZNF22

Gene set: CRCGN016_MCF10A.WT.HP_24H:D19
acronycine 100.63 um perturbation at 24 h in MCF10A.WT.HP (Carcinogenome)
